Organism: Homo sapiens
Source: Enrichr library LINCS L1000 Chem Pert
Set type: genes differentially expressed after treatment with a drug or compound
Resource: https://clue.io/

Up-regulated or higher (201):
SERPINB3, EDA, C21orf91, BBLN, SPINK2, CUL4B, FRS3, PLS3, JMJD7, KIR3DL1, ACTN2, ZNF783, CNTN1, HAX1, NQO2, DHFR, SPN, ERLIN1, SRPK3, GRID2, C5, PTMA, SLC29A1, HSPH1, ITGB4,
SMG7-AS1, RTN3, DICER1, ERC2, PIGF, CEP104, APEH, EI24, ETF1, POP5, NR0B1, UBE2L6, DYNC2LI1, DPM3, EML3, ENSA, RPL31, SOD2, NPHP4, RIMS2, IGHM, HADHA, REEP5, COQ8A, NR0B2,
SRGN, TAX1BP1, CPED1, CYP2J2, EEF1E1, CENPC, DENR, DNAH9, CCL25, ZNF586, TAOK2, PODXL, RPA1, HSP90B1, CDC14B, NREP, CYP2W1, ASRGL1, VCAN, TCP11L1, SLC30A10, HOOK2, DDB2, SSTR3, BSPRY,
POLR2J, ST18, CAPN10, CHAF1B, QTGAL, DPYSL4, PRX, MELK, CD55, AKAP9, ZNHIT3, SIKE1, CEP68, PLSCR2, HFE, KIF15, RITA1, ATG4B, PPARG, PLXDC1, PLXNB1, CD40, AURKA, CHST5, SMARCD2,
CFAP68, IFI44L, PLVAP, SLC35E2A, CEACAM7, GFAP, ADAM10, ZNHIT2, UBE3B, RPA2, ADCYAP1, PWP1, CBLL1, MIA2, HCG4B, ANKRD12, AOX1, NEU2, COL11A2, SPPL2B, SQLE, AKAP8L, GID8, PLXNA1, CRTAP,
GDI2, MNAT1, STIMATE, TBC1D1, ABR, PKLR, CTF1, C6orf62, SERPINB13, PRKAG2, SNAPC3, KRT4, SRC, CDHR1, PRPH, CNGB3, ENPP1, RFPL2, TRMO, BEX4, NUDT7, ADD3, RGS5, EP300, EMX1,
MTHFD2, CACNG4, TIMELESS, HUNK, RRP8, EIF1AX, SLC22A1, H3C11, MCOLN1, COL4A3, NFIB, RPL18, EPN2, OSER1, CD81, PHGDH, CASP10, EPAS1, ZXDB, DCAF11, SLC3A2, PSORS1C2, C2CD5, RFX1, PLP1,
RBM15B, JUN, SLC38A7, CLN3, GADD45A, DVL1, ARID5A, TPM1, EDA2R, IARS1, MAPKAPK5-AS1, CTRB2, MVB12B, POLR3F, DDR2, CLU, ZNHIT6, ZWINT, NPAS1, SOX11, POLG2, CCR3, PLSCR4, ZXDC, SLC38A6,
CSF1

Down-regulated or lower (43):
- ACSBG1 (acyl-CoA synthetase bubblegum family member 1)
- ADCY2 (adenylate cyclase 2)
- AGXT (alanine--glyoxylate aminotransferase)
- ANXA11 (annexin A11)
- ARID5B (AT-rich interaction domain 5B)
- ARMH3 (armadillo like helical domain containing 3)
- ATP6V0A1 (ATPase H+ transporting V0 subunit a1)
- ATP6V1D (ATPase H+ transporting V1 subunit D)
- BABAM2 (BRISC and BRCA1 A complex member 2)
- BCAS1 (brain enriched myelin associated protein 1)
- BDH2 (3-hydroxybutyrate dehydrogenase 2)
- CAPG (capping actin protein, gelsolin like)
- CBX8 (chromobox 8)
- CD3E (CD3 epsilon subunit of T-cell receptor complex)
- CD7 (CD7 molecule)
- CEP85 (centrosomal protein 85)
- CNOT4 (CCR4-NOT transcription complex subunit 4)
- DENND3 (DENN domain containing 3)
- DRAM1 (DNA damage regulated autophagy modulator 1)
- DSCC1 (DNA replication and sister chromatid cohesion 1)
- EED (embryonic ectoderm development)
- EGFL6 (EGF like domain multiple 6)
- ENDOU (endonuclease, poly(U) specific)
- FAM13A (family with sequence similarity 13 member A)
- FAM153A (family with sequence similarity 153 member A)
- FBN1 (fibrillin 1)
- FOLR1 (folate receptor alpha)
- GABRG2 (gamma-aminobutyric acid type A receptor subunit gamma2)
- GLB1L (galactosidase beta 1 like)
- GMNN (geminin DNA replication inhibitor)
- GNAS (GNAS complex locus)
- GPR161 (G protein-coupled receptor 161)
- H4C4 (H4 clustered histone 4)
- IDE (insulin degrading enzyme)
- IL1B (interleukin 1 beta)
- MFNG (MFNG O-fucosylpeptide 3-beta-N-acetylglucosaminyltransferase)
- NPAT (nuclear protein, coactivator of histone transcription)
- PDCL (phosducin like)
- PEG3 (paternally expressed 3)
- PSMD9 (proteasome 26S subunit, non-ATPase 9)
- RAB11FIP2 (RAB11 family interacting protein 2)
- UBE2A (ubiquitin conjugating enzyme E2 A)
- ZNF451 (zinc finger protein 451)

Set: CPC006 VCAP 6H-BRD-K41859756-10.0
